Gene list: K562 DAPHNETIN 100NM 24H
Species: Homo sapiens
Database: Enrichr library Sciplex Drug Perturbation Signatures 2025
Set type: genes differentially expressed after treatment with a drug or compound
Resource: https://jaspar.elixir.no/

Up-regulated or higher (499):
AAGAB, ABCC4, ABCF2, ACAD10, ACIN1, ACOT7, ACSL4, ACYP1, AFF1, AIRIM, ALDH1A1, ALDOC, ALG8, ANGPT1, ANK3, ANKRD17, ANKRD26, ANO10, ANTXR2, ANXA7, AP3B1, ARAP3, ARHGAP35, ASH1L, ATAD3B,
ATG10, ATG13, ATG7, ATP11B, ATP2A2, ATP2B1, ATP5F1E, ATP5MC2, ATRN, B3GALNT2, BABAM2, BACH2, BAG3, BAIAP2L1, BCAS3, BCKDHB, BCL2L1, BCL2L13, BCR, BDP1, BMS1, BRCA1, BRCA2, BRD4, BRD8,
BRI3BP, BRIP1, BRWD3, BSG, BUB1B, CADM2, CALR, CAMK2G, CAMKMT, CAND1, CAPN1, CAPZA1, CASS4, CBFA2T3, CBX1, CCDC12, CCDC47, CCT3, CD2AP, CD47, CDC25C, CDC37, CDC42, CDC42SE2, CDK5RAP2,
CDYL, CENPE, CENPF, CFAP161, CHCHD2, CHD9, CMIP, CMTR1, CNKSR3, CNNM2, CNOT1, CNTNAP2, COMT, COX4I1, CPED1, CPOX, CRADD, CREB3L2, CRKL, CRPPA, CRTC3, CTSH, DCAF10, DCAF7, DCHS2,
DDX10, DDX6, DGCR2, DGCR8, DHDDS, DHFR, DHRS3, DNAH14, DNAJB14, DNAJC16, DNAJC6, DNMT1, DOP1B, DROSHA, DTL, DYM, DYRK1A, EDEM3, EIF2AK1, EIF2B3, EIF3I, EIF3K, EIF3M, EIPR1, ELOVL6,
EMC1, EMC7, EMSY, ENPP3, ENSA, EPB41, EPS15, ESYT1, EXOC4, EXOC6, EXOC7, EZR, FAM234A, FAM78A, FANCD2, FANCL, FBXL17, FBXO31, FDPS, FLNC, FPGS, FRYL, FTH1, FTL, FUBP1,
FUBP3, GABRG3, GALNT1, GATA2, GCN1, GDNF, GGA1, GINM1, GMPR, GNB1, GOLGA8B, GOLGB1, GOSR1, GPATCH8, GPR107, GSR, GSTCD, GSTK1, GTF3C1, GTF3C5, H2AZ1, HACD3, HBE1, HBG1, HBG2,
HDAC4, HDAC8, HECTD1, HIPK2, HMGCS1, HNRNPR, HNRNPU, HP1BP3, HRC, HSP90AB1, HSPA5, HYCC1, IARS2, IFNAR1, IL23R, IMMP2L, INVS, IST1, ITSN1, KANSL2, KATNBL1, KDELR1, KHDC4, KHSRP, KIAA1586,
KIDINS220, KTN1, LAPTM4B, LARP1, LARP4, LCMT1, LDHA, LDLR, LIMS1, LIN52, LMBR1, LNPK, LOC112694756, LOXL2, LPGAT1, LRPPRC, LRRC58, LRRFIP1, LTBP1, MACF1, MACO1, MACROH2A1, MAGI3, MAN1A1, MAN2A1,
MAP2K5, MAP4, MAP4K3, MARCHF7, MBTD1, MCCC2, MCM3AP, MDH2, MECR, MEF2A, MFGE8, MICAL3, MICALL2, MINDY2, MINK1, MIPOL1, MITF, MKI67, MLXIPL, MMAB, MORC2, MORF4L1, MPG, MPZL1, MSH2,
MTMR3, MYBBP1A, MYH10, N4BP1, NAA15, NAP1L1, NAP1L4, NCKAP1, NDUFS1, NEK7, NETO2, NFATC3, NGLY1, NLK, NMRAL1, NOC2L, NOL10, NOM1, NR6A1, NSD2, NSD3, NT5C3A, NUB1, NUCB1, NUCKS1,
NUDCD3, NUP214, NVL, OGT, OTUD7B, P2RX1, PABPC1, PACSIN2, PAK4, PARD3, PAXIP1, PCCB, PCDH9, PCMT1, PCNT, PCSK6, PDE4A, PDLIM5, PDSS2, PDXK, PFN1, PGRMC2, PHACTR4, PHF7, PHGDH,
PHTF2, PIGT, PITRM1, PKIB, PKP4, PLCL1, PLEC, PNKP, POLE, POTEF, PPIG, PPP1R12B, PPP4R3B, PPP6R2, PRIM1, PRIM2, PRKAG1, PRKCB, PRKDC, PROC, PROS1, PRP4K, PSMA7, PSME4, PTBP3,
PTER, PTGER3, PTOV1, PTPN4, PXDN, QKI, RAB31, RAB3GAP1, RAB40C, RABGAP1L, RAD51B, RANBP10, RANBP9, RB1CC1, RBBP5, RBFOX2, RBM33, RBMX, RCC1L, RCOR1, RCSD1, RDX, RECQL, REPS1, RERE,
RHAG, RHOH, RLF, RMDN3, RNF145, RORA, RPL27A, RPL3, RPL32, RPL37, RPLP0, RPLP1, RPN2, RPS10, RPS18, RPS23, RPS25, RPS3, RPS5, RRM1, RTF1, RTN3, RUVBL2, RYBP, SAE1,
SAPCD2, SAV1, SEC11A, SEC24C, SELENOI, SENP6, SEPTIN6, SERPINA2, SET, SFTPA2, SFXN1, SKI, SLC25A12, SLC25A17, SLC25A21, SLC25A37, SLC2A3, SLC30A6, SLC30A9, SLC35E2B, SLC38A6, SMAD3, SMARCC2, SMC5, SMCHD1,
SMYD3, SNX29, SNX3, SOAT1, SON, SORCS1, SPG11, SPIDR, SPTLC2, SREK1IP1, SRRM2, SRSF4, SRSF9, STK38, STRBP, STXBP3, STXBP5, STYXL1, SUMF1, SUPT16H, TAFA2, TANGO6, TAOK3, TATDN1, TATDN3,
TBC1D22B, TBC1D23, TBCA, TBCE, TBK1, TBL1XR1, TEC, TENM1, TFG, TFRC, TGFB1, THRAP3, THRB, TIMM17A, TMEM131L, TMEM209, TMEM87A, TNKS2, TOMM70, TOP2A, TOPBP1, TOX4, TP63, TPST2, TRA2A,
TRIP11, TRNT1, TTLL12, TXNDC12, TXNL1, TXNRD1, UBA6, UBAP2, UBE2B, UBE2K, UBR1, UBR2, UHMK1, UNC13D, UQCRC2, URM1, USP6NL, USP9X, VAV1, VEPH1, VPS41, VPS45, VPS51, WDR4, WDR70,
WIPF2, WNK1, WRN, WWOX, XPO1, XPO5, XRCC6, YARS1, YIF1B, YLPM1, YWHAG, ZBTB20, ZC3H18, ZDHHC7, ZFPM2, ZFR, ZFYVE16, ZMYM2, ZNF609, ZNF611, ZNF638, ZNF652, ZNRF1, ZZZ3

Down-regulated or lower (498):
ABI1 ABL2 ACACA ACAP2 ACBD6 ACSL3 ACSS2 ACTN4 ADAM10 ADAM9 ADGRB3 AFF4 AGAP1 AGPS AHCYL1 AHCYL2 AHDC1 AK1 AKAP8L AKAP9 AKIRIN1 ALDH1A2 ANKIB1 ANKRD11 ANKRD27
ANKS1A ANKS6 ANO6 ANP32A AP3M1 APLP2 ARFGEF2 ARHGAP12 ARHGAP15 ARHGAP21 ARID1B ARL8B ASAP1 ASL ATAD2 ATAD2B ATXN2 BCL6 BIRC6 BMP2K BNIP3L BRD3 BRWD1 BTBD7 BUB1
CAB39 CAMSAP1 CAPZB CARS1 CBL CCAR1 CCDC138 CCDC57 CCDC91 CCNI CCNY CD44 CDC14A CDC27 CDC42BPA CDKAL1 CELF1 CENPP CEP128 CEP170 CERS6 CFDP1 CHD1 CHD6 CHST12
CKAP5 CLASP1 CLIC1 CLINT1 CLIP2 CLSPN CNN2 COG5 COPA CSDE1 CSNK1A1 CSNK2A2 CTCF CTSD CUX1 CYFIP1 CYRIB DAZAP1 DBT DCAF12 DCAF6 DDB1 DDI2 DENND1A DENND4A
DLGAP3 DMD DNAJC10 DNAJC2 DNAJC3 DNAJC9 DNASE1 DOCK11 DSG2 DSTYK DTNBP1 DYNC1H1 EIF5AL1 ELF2 ENOSF1 EP300 ERBIN ERCC3 ESRRA ETV6 FAF1 FAM120A FAM13A FAM168A FASTKD1
FBXO42 FBXO46 FBXW7 FGF13 FLNB FNBP4 FOSL1 FOXK2 FOXP1 FRRS1 FYCO1 G3BP2 GAB2 GALNT10 GAPVD1 GART GATAD2A GBE1 GCLM GFOD1 GFPT1 GIGYF2 GNAQ GNAS GNGT1
GNPDA1 GOLGA4 GPBP1L1 GPCPD1 GRAMD1A GSTP1 GTF3C2 HDAC7 HECTD4 HELZ HIP1 HLA-E HM13 HMBOX1 HNRNPA3 HSDL2 HSP90B1 HSPA9 HUWE1 HYCC2 IGF2BP2 IGF2BP3 IMMT INTS6 IPO7
IQGAP1 IREB2 ITCH ITGA5 ITGB5 ITPR3 ITSN2 JADE1 JARID2 JMJD1C JUND KAZN KDELR2 KDM2A KDM3B KIAA1958 KIF13A KIF13B KIF16B KMT2A KMT2C KNL1 KPNB1 KRT8 KYAT1
KYNU LCOR LDLRAD3 LIN28B LMNA LONP1 LPIN1 LRCH3 LRRFIP2 MACC1 MAP2K1 MAP3K20 MAP3K5 MARCHF3 MARCHF6 MARK3 MAU2 MBD4 MCM9 MED13L MED15 MEF2C MEGF8 MEIS2 METAP1
MGAT5 MINPP1 MLLT10 MLXIP MMS22L MRPS25 MRTFA MTF2 MTIF2 MTOR MYO18B MYO1D MYO1F MYO9A N4BP2L2 NACC1 NBAS NCOA2 NCOA7 NDRG3 NEB NEDD4L NFE2L1 NFE2L2 NIBAN1
NIPBL NKTR NLRP1 NME7 NOL4L NPC1 NR2F2 NT5DC1 NUFIP2 NUMB OSBPL3 PAFAH1B1 PARD3B PDE8A PEX14 PFKFB4 PHC2 PHF14 PHF20 PHF21A PI4KA PIGB PIGN PITPNA PKM
PKN2 PKNOX1 PLCD1 PLIN4 PLOD1 POFUT1 POM121 POM121C PPM1B PPP1R12A PPP2R2A PPP6R3 PRAME PRDX4 PRELID2 PRKAA1 PRKCA PRPF40B PRR16 PRRC2C PSMB3 PSMB7 PTK2 PTK2B PTPRB
QSER1 R3HDM2 RAB1A RAD21 RAD23B RAD9A RARS2 RBM14-RBM4 RBM15 RBM26 RBM6 RCC2 REEP3 RELN RETREG3 RHD RHEB RHOBTB3 RICTOR RILPL1 RIPOR3 RNASE3 RNF213 RPL15 RPL19
RPL30 RPL7A RPL7L1 RPLP2 RPRD1A RPS11 RPS12 RPS16 RPS19 RPS28 RPS29 RSL24D1 SAFB SAFB2 SAMD4A SAMSN1 SBF2 SBNO1 SCAP SCD SCFD2 SCN9A SDCCAG8 SEC24D SEC31A
SEC63 SELENOF SEMA3A SERINC3 SETD5 SETDB1 SFPQ SGMS1 SH2B3 SIK3 SIL1 SIPA1L1 SKA2 SLC16A1 SLC1A5 SLC25A13 SLC25A33 SLC25A42 SLC38A1 SLC38A2 SLC39A11 SLC39A6 SLC6A6 SLC7A1 SLTM
SND1 SNRPC SNX2 SNX8 SORBS1 SOS1 SPIRE1 SPPL2A SPRED2 SPTBN1 SRPK2 SSBP2 SSBP4 SSH2 ST3GAL2 ST6GAL1 ST8SIA6 STAG2 STAT5A STAT5B STRN STT3B SUMF2 SUN1 SZRD1
TAF1 TAF2 TANGO2 TBC1D22A TBL1X TCF25 TCOF1 TES TESC TFDP2 TFPI TGFBR3 TIMM44 TIMP1 TLK2 TLN1 TM9SF4 TMC6 TMEM131 TMEM135 TMEM167A TMEM184B TMEM43 TMEM63A TNIK
TNKS TNPO2 TNPO3 TOMM6 TPM4 TRIM24 TRIM25 TRPS1 TSLIG1 TTC28 TTC7B TUBB TUBB6 TUSC3 TXN2 TYW1 UBB UBC UBE2D2 UBE2D3 UBE2I UBE2L3 UBE2R2 UBE4B UGGT2
UIMC1 UPF3B UQCRH USP15 USP24 USP3 USP32 USP42 USP45 USP47 USP48 USP53 UTRN UVRAG VDAC2 VKORC1L1 VMP1 VOPP1 VPS13D VPS53 VPS72 VWDE WARS1 WASF2 WDHD1
WDR44 WDSUB1 WTAP XKR3 XPO7 XPR1 XXYLT1 XYLB YWHAZ ZBTB35 ZC3H12C ZC3H4 ZC3HAV1 ZEB2 ZFAND3 ZFC3H1 ZFYVE28 ZMYND8 ZNF207 ZNF280B ZNF292 ZNF367 ZRANB3
